K562 OFLOXACIN 1ΜM 24H
Homo sapiens, Enrichr library Sciplex Drug Perturbation Signatures 2025

Set type: genes differentially expressed after treatment with a drug or compound
Resource: https://jaspar.elixir.no/

Up-regulated or higher (499):
FOXO3, ZBTB11, CASS4, PPP1R12A, DST, UBE2D3, DHX29, GOLPH3, SPRED2, GNPTG, ITGAV, CDC42SE1, CDK11B, NFATC3, DENND1A, TLK1, KANK2, NF1, SEM1, SAFB, PDS5B, MCPH1, TBK1, MAP2K5, NSD2,
E2F3, CNNM2, MFSD12, TOP3B, EVI5, GATAD2B, MIER1, DNAJB6, SIPA1L1, CHD4, MED27, SYNJ2, NIPBL, FLNC, JARID2, NSMCE2, CBFA2T2, SMARCA4, KDM2B, BSDC1, RPS5, TFRC, HSPA8, RBMX, STAU1,
RNF149, CAPZB, XKR3, PPP1R12B, RLF, HUWE1, ACTR3B, PPP2R2D, CUX1, BRIP1, AFF4, XPO6, CMTM6, SPOP, USO1, PTK2B, AHCYL2, TAPBP, ELF2, SAAL1, ULK1, DHX9, PLEC, NOL4L, MICU1,
KPNA1, NETO2, RNASE3, DENR, ARHGEF2, SGMS1, CHAF1A, TTC28, RASSF3, RPL37, LAMP2, HSDL2, DIP2B, PAN3, SSH2, ATOSA, CDCA8, UBE2R2, NRF1, UBXN7, PIEZO1, SNRPA, PHF21A, HNRNPD, PPIB,
ITCH, EPS15, MINK1, MED23, OGDH, ST3GAL2, EEF2, MAD1L1, NFKB1, UBR5, GTF3C2, ASH1L, SMURF1, MYO3B, SF3B3, ZEB2, CMIP, NSD3, KIAA0232, GSE1, ATIC, QPRT, MED13, TNRC6B, GRM7,
ASCC3, CELF1, TMEM120B, CEP350, SORT1, LASP1, CREBRF, SNX8, UBR3, PTPN7, PIP5K1C, UTP11, ARID2, MEIOB, CHCHD3, PTPN12, STAT3, NAV1, ADAMTS3, CIAO1, FAM193B, DNAJC1, WDR43, RAB3GAP1, NUP153,
OLA1, EZH2, TEAD1, SEC16A, OTUD7B, FAF1, KDM1A, UBE2G1, VPS13D, ZCCHC7, TP63, HNRNPM, GNPDA1, ARPP19, CLEC16A, ARPC2, CDC27, HECTD4, TMED8, NUSAP1, MBNL1, USP9X, ANO6, PMEPA1, PLOD3,
LIMS1, MTF2, UIMC1, NVL, SIK3, PLEKHM2, RIPK1, WDR26, PTAR1, RBM19, ITPR1, ZNF236, PELI1, ZFYVE28, SLC11A2, UBE2H, NUP205, SNX29, ZNF280D, PRKAR1B, TMEM248, ZNF804B, RPRD1A, SPPL2A, SRSF4,
GPC5, PPARGC1B, CRADD, SLC25A16, TRAPPC13, EEF1D, NDUFAF1, NUP54, DYRK1A, PUM1, KPNA4, EHD2, AARS1, RAP1A, CEP104, NRIP1, NR2C2, USP34, EYA3, ADD3, TNIK, RAB1A, TRIM33, TASOR2, R3HDM4,
ANKRD17, ABL1, RBM39, BCL2L13, MAP4K3, RORA, PDS5A, AK3, LUC7L, MBTD1, EPS15L1, ACAP2, STIL, YWHAG, NPL, ACTR10, PPM1E, TMEM108, BUB1, MAN1A1, PTGES3, CDCP1, STON2, HNRNPR, ELOVL6,
S100PBP, TET3, SEC11A, KRT18, GNAQ, SETD2, CFDP1, BIRC6, KANSL1, MBOAT2, VMP1, PRKX, NCOA3, CHEK1, NFATC2IP, USP15, ZNF207, BUB1B, RIPOR3, IGF2BP3, ERC1, SPOPL, ATP6V1A, ANKRD11, PRKAR2B,
SPATS2, SELENOF, PRELID2, PHACTR4, PCSK7, NUMB, PPP6R3, ITGA5, NARS2, NAA15, MIB1, SCAF11, PPM1H, NR6A1, KCMF1, TIMM50, TRRAP, HAT1, RCSD1, TAB2, CALN1, SLC6A6, MIGA1, WDR70, N4BP2L2,
HDAC1, WT1, PLEKHA8, TIMM44, DGCR8, QRICH1, LRBA, RAP1B, RAD23B, RBM5, B4GALT5, NCAPG2, DOCK2, SP3, SPNS1, KAT6A, CEP170, NCOA1, PAIP2, CHD6, BDP1, SCAND3, AGO3, TSEN2, RSRC1,
WWOX, ARFGEF2, DDX46, DIP2A, CLIP2, ZNF451, FANCL, RCOR1, RPN1, XPR1, NOL10, CD81, BCAP29, ARHGAP24, R3HDM2, ZC3H18, DYM, EFL1, IWS1, USP32, LARP1, PSPC1, CDYL, GOLIM4, SRPK2,
RPL13A, DESI2, ST6GAL1, PKM, ATXN2, ZSCAN12, SNX9, PNISR, BRINP3, TBC1D23, STAM, UQCRH, PEAK1, PLEKHM3, EIF3K, SUPT3H, SUMO2, CHST11, RPL36A, ASXL1, NOLC1, LIN54, DPP9, GNB1, RTN3,
ACER3, RTN4, ABCC4, TESK2, ERCC1, PABPC1, FGD6, AFG2A, POLE, RBM6, USP3, CC2D1A, TNFRSF1B, ADAMTS6, ACTN1, RPS6KA3, VPS13B, WDFY3, SERTAD2, PILRB, FBXL17, SMYD3, GIT2, UNC13D, ACSL4,
NCOA6, ARHGAP11B, ATP6V0B, KCNQ5, ZCCHC8, ERP44, SEC24A, IL16, PITHD1, GMCL1, CCNT1, LATS1, SND1, PCMTD1, MOB1B, RPS6KC1, ITSN1, HELZ, GMDS, CPM, COG5, IL12RB2, DCAF6, FBXL13, MAST2,
NPLOC4, RUSC2, ORAI2, GDNF, SENP6, MAPK8IP3, ABHD3, CAPZA1, BTBD2, MAPK8, NCKAP1, NFIA, KRT19, NEMF, ANKRD52, AHI1, MACROD1, CDK6, KDM6A, NFAT5, EMSY, ELOF1, EPC1, RERG, BCR,
IRS2, TMEM135, STRBP, TMC6, RAB27B, CDK5RAP1, CCDC91, CPEB3, PPP2R3C, PPP1R15B, SLA2, HM13, TUT4, INVS, KATNBL1, LIMA1, POLA2, ZNF644, SCMH1, ATP1B3, XPO7, PDE8A, DNAJC7, SIPA1L3, TRAPPC9,
SMG5, HS2ST1, ZDHHC14, CRY1, UBE4B, POU2F1, TMEM168, NAP1L4, HECTD1, UBC, SLC25A36, CD44, KEAP1, WDR33, SLC25A25, CEP192, LIMK2, ZDHHC3, FAM222B, PITPNA, INF2, CLIP1, PI4KA, TANGO2

Down-regulated or lower (498):
ABL2, ACIN1, ACTN4, ACTR2, ADD1, ADGRB3, AGPAT5, AIG1, AK1, AKAP9, AKR1B10, ALDH1A2, ALG8, AMPD3, ANAPC11, ANAPC5, ANGPT1, ANK3, ANP32B, ANTXR2, AOPEP, AP2M1, AP3B1, APBA2, APLP2,
ARHGAP18, ARHGAP21, ARHGEF12, ARL15, ASCC1, ASPH, ASPM, ATAD2, ATAD5, ATF7IP2, ATP11A, ATP6V0A2, BAZ1A, BAZ2A, BCAT1, BCL6, BCOR, BMP2K, BOD1L1, BRAF, BRCA1, BRCA2, BTF3L4, CADM2, CALR,
CANT1, CANX, CBFA2T3, CBX5, CCAR1, CCDC47, CCDC57, CCDC88A, CCNL2, CDC123, CDC14A, CDC42SE2, CDK13, CDK19, CDR2, CELF2, CENPF, CENPP, CEP135, CEP57L1, CHD9, CHKA, CHORDC1, CKAP5, CLIC1,
CMBL, CMSS1, CNKSR3, COASY, COG8, COMMD1, COMMD10, COPG2, COX8A, COXFA4, CPSF6, CRKL, CRPPA, CSNK1G2, CTDSPL2, CTNNA1, CTNNBL1, CTPS1, CTSL, CYFIP1, DCAF16, DCHS2, DDI2, DDX10, DEK,
DEPDC1B, DGLUCY, DHDDS, DIAPH1, DIAPH3, DIDO1, DLGAP3, DNAJC3, DOCK8, DYNC1H1, ECPAS, EGLN3, EIF1, EIF2AK2, EIF2AK4, EIF2B3, EIF2S3, EIF3I, EIF4B, EML4, ENO1, ENOSF1, EPB41, EPRS1, ERCC8,
ERI1, ESYT1, ESYT2, EVL, EXOC4, FAM114A1, FAM171A1, FAM178B, FANCA, FANCI, FASTKD1, FBH1, FBXL20, FBXL5, FBXO11, FBXO28, FBXW11, FER, FKBP5, FLNA, FN1, FNIP2, FTH1, FTL, FUS,
G3BP1, GABRE, GALNT12, GAPDH, GART, GCC2, GFOD1, GLYAT, GNL2, GOLGA4, GPATCH8, GPCPD1, GSK3B, GTF2H3, H2BC11, H2BC8, HEATR1, HERC1, HERC2, HIBADH, HIP1, HLCS, HMGCR, HMMR, HP1BP3,
HSP90AA1, HSP90AB1, HSP90B1, HSPA5, HSPD1, HSPG2, ICA1, IFT25, IGF2BP2, INTS6, IQCB1, IQGAP1, IQGAP2, JMJD1C, KCNK1, KCTD11, KCTD20, KHDRBS1, KIDINS220, KIF13A, KIF21A, KIF2A, KLHDC10, KLHL22, KMT2A,
KMT2C, KPNB1, KRIT1, LAPTM4B, LAPTM5, LARS1, LBR, LDLR, LDLRAD3, LEPROT, LIMD1, LMBRD1, LMLN, LOC112694756, LONP2, LRCH1, LRIF1, LRRC8B, LTN1, LUZP1, MACF1, MAGT1, MAML2, MAN1A2, MAP1B,
MAP3K4, MAP4K4, MAPK14, MAPK1IP1L, MAPKAP1, MCM4, MDK, MDM2, MDN1, MEF2A, MEF2C, METTL8, MGAT5, MIDEAS, MKI67, MKNK2, MLEC, MLLT6, MMS22L, MORF4L2, MRE11, MRPS27, MRTO4, MSH3, MTFR1,
MTMR3, MTREX, MUSK, MVD, MYB, MYO18A, MYO1D, MYO1E, NACA, NAT10, NCALD, NCAM2, NDC1, NDE1, NDUFAF2, NEK1, NEMP1, NFX1, NGLY1, NIBAN1, NIPSNAP2, NLK, NMU, NPTN, NRDC,
NT5C2, NUCB1, NUCKS1, NUP160, NUP210, NUP214, OAZ1, OSBPL8, OSBPL9, OTUD5, P2RX1, PACSIN2, PAICS, PARK7, PCCA, PCDH9, PCED1B, PCM1, PCSK6, PDCD6IP, PDZD8, PFKFB3, PFN1, PHF3, PHKB,
PHTF1, PIBF1, PICALM, PKIB, PKP4, PLIN4, PNPT1, POLR2B, POLR3A, POTEF, PPIL2, PPIP5K2, PPM1G, PPP1CC, PPP1R9B, PPP2R2A, PPP2R5C, PRAME, PRKAR2A, PRKCA, PRKCB, PRKD3, PRMT3, PRPF40A, PRPF8,
PRRC2C, PSMD12, PTBP3, PTGER3, PTH2R, PTMA, PTPRB, PTPRC, PTS, PTTG1IP, PUS7L, QSER1, QTMAN, R3HDM1, RAB11FIP1, RAB22A, RAB27A, RAB5A, RABEPK, RAC2, RACK1, RAD21, RAD51B, RAD9A, RANBP9,
RB1CC1, RBBP4, RBBP6, RBBP7, RBM15, RBPJ, RELN, RFC2, RFWD3, RFX2, RHAG, RHOBTB3, RHOH, RIC8B, RNASE12, RNF168, RNF217, RNGTT, RNMT, RPL14, RPL15, RPL30, RPL34, RPL35, RPL8,
RPLP0, RPLP2, RPRD2, RPS2, RPS7, RPS8, RRM1, RSL1D1, RUFY2, RUNX1, SAMSN1, SBNO1, SCD, SCFD2, SDF4, SDHAF3, SEC31A, SEL1L3, SEMA4B, SEPTIN9, SERBP1, SERINC5, SET, SFT2D1, SFTPA2,
SLC12A6, SLC20A2, SLC25A2, SLC2A3, SLC6A8, SLMAP, SMCHD1, SNRPB, SON, SOS1, SOX6, SPATA17, SPIDR, SPTBN1, SPTLC2, SRRM1, SSB, SSR1, SSX2IP, STAG2, STK24, STXBP5, SUMF2, SUPT6H, SYAP1,
TAF1, TAF2, TASP1, TBC1D22A, TBL1X, TFCP2, TFR2, TGFBR3, TIMM9, TIMP1, TIPIN, TLN1, TMBIM6, TMEM209, TMEM59, TMEM87A, TMPO, TNPO2, TOGARAM1, TOMM20, TOP3A, TPGS2, TPM3, TRIM24, TRMU,
TRNT1, TSC22D4, TTC17, TTC3, TTC7B, TUBB, TUSC3, TUT7, TXNIP, UAP1, UBAC1, UBAP2, UBAP2L, UBE4A, UBR4, UBTF, UEVLD, UQCRC1, URI1, USP47, USP6NL, USP7, USP8, UTRN, VIM,
VPS13A, VPS13C, VWDE, WASF2, WDR27, WDR45B, XRCC5, YARS1, YEATS2, YME1L1, ZBTB20, ZC3H7B, ZFPM2, ZKSCAN1, ZMPSTE24, ZMYM1, ZNF146, ZNF33A, ZNF367, ZNF611, ZNF83, ZNF846, ZYG11B
